# CPC020 MCF7 24H-BRD-K52522949-10.0

Organism: Homo sapiens
Source: Enrichr library LINCS L1000 Chem Pert
Set type: genes differentially expressed after treatment with a drug or compound
Resource: https://clue.io/

Up-regulated or higher (116):
C2orf68 CFH TM4SF1 AHCYL2 KRT84 NRF1 ARHGAP19 ALPG C2orf72 CRYGC COPZ2 PTN PLGRKT GJB5 AKR1C3 ATP5MJ ANXA2P2 EDEM3 VPS26C MACROH2A1 CCKAR DUSP22 IFT122 PLS1 EI24
LOXL2 DNAJC15 DICER1 ATP6V0A1 SHC1 ATP6V0E1 CD40 ATP13A1 GHR NRP2 DPM2 PDE3B ATXN1 APBA1 DTL SYNGR3 CARD10 TNK2 LCN2 CEP68 MAPRE3 ARHGAP12 CLU NPAS2 ADA
ANK1 HOXB8 IL16 PTK2B ZWILCH ERGIC3 GYS1 ULK2 RTN3 JAG2 DDX31 DUT LETM1 CASKIN2 PRR14 GOLGA2 APPBP2 CCDC144A NPTN DYRK1B CREB1 ADCYAP1 ENSA TCP11L1 ALDH1L1
ADH5 CD44 PPIL2 RELB PPFIBP2 ETV2 FBXO24 TBC1D9 CASP1 MIA2 DPT RNF39 FOXO4 CRBN NPR2 ANXA2P1 PKP3 ARHGAP22 EP300 CAPRIN1 PPP2R5D CCR9 PDGFRA PRRC2A MAGOHB
CCND2 CALU MLLT11 CCNA2 NR3C1 ACTL7A ADAMTS7 FRS2 RABL6 KCNJ1 CACNA1G CACNA1I PPP2R5C XK ARID5B JAKMIP2

Down-regulated or lower (123):
GLOD4, HGFAC, ADAM5, LINC01558, BAMBI, COA1, UBE2L6, BTN3A1, GDF2, TUBB6, EGFR, ZC2HC1C, ANKRD36BP2, TCERG1, ATP6V1D, TSPAN4, C2CD2, COASY, ASGR1, ELP1, BSPRY, DENND6B, CDKL5, KIF14, EED,
DTNA, BCL6, TIMM17B, EIF4EBP1, APAF1, RPN1, GNPDA1, GABRP, DBN1, DNASE1L1, GFI1B, CES3, C8orf44, RNF128, CRYBB1, DIPK2B, HROB, FGFR2, COL5A1, GPATCH3, EFCAB14, TENT5A, BCLAF1, GK, COBLL1,
HLA-DMA, PSME2, DUSP3, RPS6, TGFBR2, BABAM2, PIP4K2B, DCAKD, HFE, ARHGAP35, CLPTM1, RLBP1, HNRNPC, AP1M2, AMD1, DEGS1, CABIN1, RPL39L, DCAF8, GABRG2, NUDT21, LAGE3, DNAJC4, SATB1, FPGT,
EML3, ATG2B, GMIP, MYL9, ASXL2, AASDHPPT, ELF5, CNOT4, GOLGA7, ACTB, CRK, ACOT13, ATRX, TFDP1, FERMT2, CHST3, DDOST, GUCA2B, CENPC, ANXA5, ADGRB1, CIAO3, EHBP1, CD47, EBAG9,
JMJD6, EIF1, OXCT1, BAHD1, ACSBG1, CDC40, DAXX, PPP1R13B, DHTKD1, CHI3L1, ANXA2, ADGRE3, CLINT1, CROCC, HK3, ARIH2, POP4, MRPL19, BAD, ARMC8, KIFBP, GUCY1A2, ALAD
